Organism: Homo sapiens
Source: Enrichr library LINCS L1000 Chem Pert Consensus Sigs
Set type: genes differentially expressed after treatment with a drug or compound
Resource: https://maayanlab.cloud/sigcom-lincs/#/Download

Up-regulated or higher (248):
FDPS, SERPINA1, ACAT2, CYP3A5, VAT1, DPYS, SPINK1, TOX3, SPTSSA, IDI1, HMGCS1, FGA, LAGE3, ASCL1, RHOBTB1, PDZK1, SQLE, RRBP1, SC5D, SRPX, SLC27A2, QPRT, FABP4, MCOLN1, LDLR,
NSDHL, ICAM2, LTBR, ACSL3, DBI, CLIP3, CLCN7, PHYH, HSD17B7, FAM117A, AHSG, GUSB, CYB561, PAH, ME1, GNPDA1, CPS1, SREBF2, AZGP1, SLC50A1, SFTPB, APOA2, C5, ITIH2, FTH1,
IGFBP1, SPP1, SERPIND1, LIPA, SLC67A1, HPCAL1, INHBA, DAPK1, FASN, DCUN1D4, ELN, FARP1, ALOX15B, MGAT4B, IRS2, CETN2, GC, HMG20B, RDH11, ADARB1, MAP7, RAD23B, POLG2, SERPINC1, TM4SF4,
MYCN, AGTR1, UTRN, AKR1C4, TRIB3, CDKN1B, SPARC, AHNAK, ALDH1A2, EBP, PYGB, FGL1, FMO5, KDM5D, CD1E, CYP51A1, POGLUT2, PEX5, ABHD2, PEPD, PIP, BLVRB, LSS, CD52, DKK3,
FGB, EIF1AY, MAGED1, FGG, ANKRD10, TSPAN4, GSTA4, TLR4, FADS2, FAM50A, BHLHE40, SOX9, ZNF423, SLC2A6, CYTL1, SULT2A1, HPR, BCL2A1, LBP, SLC25A1, MSMO1, AKR1C3, NOTCH2NLA, GPC3, MTMR11,
S100A13, G6PD, CST3, FST, CKS2, SELENOP, NTS, RNF103, DNASE1L1, RFX5, CRIP1, ACACA, TFF3, DHCR7, CCNG2, ERG28, DHCR24, DPYSL2, CD69, CFB, RETSAT, RPIA, TXNDC9, SRRM2, SREBF1,
APOH, CYP3A4, EMP3, HS1BP3, VCAM1, QPCT, SRC, MPC2, GM2A, AKR1C2, DDIT4, PTX3, PAPSS2, DPP4, UGT2B4, UGT2B28, CDC25B, AKR1C1, TM4SF1, HMGCS2, IDH1, PNPLA3, HSD17B11, LPIN1, PTGIS,
HTATIP2, S100A6, CDK14, NR1H3, ELOVL6, MEIS1, AMBP, F5, WSB1, AMDHD2, HPGD, RBP4, TMEM97, FZD7, ATP6V1C1, GPX4, APCS, NPC2, COG2, PCYT2, PCNA, NEU1, CD36, SCGB2A2, MVD,
CTSA, ABHD4, FDFT1, TPP1, CRP, PANK3, DAB2, HMGCR, CTSZ, PEG10, ITGBL1, MAMLD1, APOC3, DHRS3, NMI, LEPR, SFTPA2, GAS1, UAP1L1, KCTD7, CD9, NR2F1, SLC12A7, LIPG, SCGB1D2,
PLSCR4, TTC39A, ALB, NPC1, DOK5, INSIG1, CYP2E1, SCD, FADS1, GAS2, RAP1GAP, PLIN2, TMEM135, AMACR, ALDOC, GRN, PTPN6, LRRC32, RRAGC, SULT1C2, MS4A1, UROD, BHLHE41

Down-regulated or lower (246):
ABCC5, ACTG2, ADAM19, AHCYL2, ALDH2, ALOX5AP, AMIGO2, AMPD3, ANK3, ANKRD46, ANXA3, AQP3, ARCN1, ARL3, ARNT2, ASNS, ASS1, ATP5F1B, ATXN7L3B, AUTS2, BCL3, BRD4, BTG2, CA2, CAB39,
CAP2, CCL4, CCL5, CCN1, CCN2, CCP110, CD40, CD44, CD58, CD74, CDH1, CDS1, CFAP45, CHAC1, CITED2, CLCA4, CLDN4, CLDN7, COBL, COL3A1, COL4A5, CPM, CREB3L2, CRK, CS,
CSDE1, CSGALNACT1, CSRP2, CTPS1, CXADR, CXCL1, CXCL9, CYP4B1, DCTD, DDX21, DENND1B, DHDDS, DHX29, DLC1, DNALI1, DRC9, DUOX2, E2F2, EDN3, EFHC2, ELK3, ELOA, EPHA2, ETS2, F2RL1,
F3, FAM149A, FCGBP, FGL2, FHL2, FILIP1L, FOLR1, FOSB, FOXO1, GABRP, GALC, GBP1, GIMAP4, GJA1, GLIPR1, GNLY, GPM6B, GPNMB, GPRC5A, GRAMD1C, GRIA2, GTPBP8, GZMA, GZMB, GZMK,
HBEGF, HIPK1, HLA-DRB1, HSPA12A, HSPB8, ID1, ID3, IDO1, IGFBP3, IL7R, ITGAE, JUN, KIF20A, KIF2A, KLHL2, KRR1, KRT10, KRT13, KRT17, KRT5, KRT7, LAPTM4B, LAT2, LBH, LRRFIP1,
LTF, LY6D, MAGEA3, MAPKAPK2, MBP, MECOM, MEST, MET, MFAP3L, MKRN1, MMP10, MMP12, MMP7, MMP9, MOK, MPZL2, MXRA7, MYC, MYCBP, NCAM1, NEDD9, NELL2, NKG7, NLGN4X, NLRP2,
NOLC1, NRN1, ODC1, OGFRL1, OLFM4, P3H2, PALLD, PARP2, PDZD8, PER2, PFKFB3, PGAM1, PHKA1, PITPNA, PITX1, PLAC8, PLAGL2, PLCE1, PLEKHB1, PLK2, PLS3, PODXL, POLR1E, POLR2I, PPP2CB,
PRAME, PRF1, PRKAR2B, PROM1, PRSS12, PSME3, PTDSS1, PXN, RAB25, RAPGEF2, RAPGEF5, RBP1, RCAN1, RCAN2, RGS4, RIMS3, RNF114, RNF167, RUNX3, S100A2, SCGB2A1, SDC2, SELENBP1, SELENOW, SEMA3A,
SEMA3C, SEMA4A, SERPINB3, SERPINB4, SLC25A14, SLC25A5, SLC2A1, SLC31A2, SLC35A3, SLC4A4, SLC6A14, SLC7A5, SLPI, SPAG1, SRF, SRPRA, STC1, STK26, STOM, TACSTD2, TES, TFPI2, TGFB2, TGFBI, THBD,
TIMELESS, TMEM243, TMEM45A, TNFSF10, TOMM20, TPD52L1, TPM4, TPPP3, TRIP6, TSPAN5, TSPYL5, TSR1, TUFT1, TWF1, WDR45B, WFDC2, WNT5A, WWC1, XRCC5, YTHDF1, ZNF3

Set: H-89
